ribostamycin
Homo sapiens, Harmonizome dataset LINCS L1000 CMAP Chemical Perturbation Consensus Signatures

An amino cyclitol glycoside that is 4,6-diaminocyclohexane-1,2,3-triol having a 2,6-diamino-2,6-dideoxy-alpha-D-glucosyl residue attached at position 1 and a beta-D-ribosyl residue attached at position 2. It is an antibiotic produced by Streptomyces ribosidificus (formerly S. thermoflavus). (Chemical Entities of Biological Interest Ontology, CHEBI_45257)

Set type: small molecule perturbation
Association: gene-small molecule associations by differential expression of gene following small molecule perturbation
Measurement: gene expression by L1000 assay

Increased expression (6):
- CASK (calcium/calmodulin dependent serine protein kinase)
- XIC (X chromosome inactivation center)
- SYNGR3 (synaptogyrin 3)
- MYL7 (myosin light chain 7)
- FABP3 (fatty acid binding protein 3)
- CDC42 (cell division cycle 42)

Decreased expression (4):
- MNAT1 (MNAT1 component of CDK activating kinase)
- SH2D3C (SH2 domain containing 3C)
- ZFY (zinc finger protein Y-linked)
- ULK4 (unc-51 like kinase 4)
